# BRD-K55827386_-666_A375_6.0_h_10.0_um

Organism: Homo sapiens
Source: Harmonizome dataset LINCS L1000 CMAP Signatures of Differentially Expressed Genes for Small Molecules
Set type: small molecule perturbation
Association: gene-small molecule associations by differential expression of gene following small molecule perturbation
Measurement: gene expression by L1000 assay

Increased expression (26):
1060P11.3, A2M, AHCYL1, ALOX5AP, BTG1, CD36, CDKN2A, COL3A1, COLEC12, CRABP2, CTSZ, DDX17, DEFA5, IL13RA1, IL1B, LGALS1, MTSS1, PRAME, SIK1, SLC7A11, SNCA, SOX9, SRC, SYNM, TUBA1A,
XIST

Decreased expression (15):
- AXIN1 (axin 1)
- C7 (complement C7)
- CIAPIN1 (cytokine induced apoptosis inhibitor 1)
- CKS2 (CDC28 protein kinase regulatory subunit 2)
- CNPY3 (canopy FGF signaling regulator 3)
- F2RL1 (F2R like trypsin receptor 1)
- GYG1 (glycogenin 1)
- NR2F2 (nuclear receptor subfamily 2 group F member 2)
- PI3 (peptidase inhibitor 3)
- RRS1 (regulator of ribosome synthesis 1)
- SFRP1 (secreted frizzled related protein 1)
- SLPI (secretory leukocyte peptidase inhibitor)
- TAGLN (transgelin)
- TJP2 (tight junction protein 2)
- VCAM1 (vascular cell adhesion molecule 1)
